Organism: Homo sapiens
Source: Harmonizome dataset LINCS L1000 CMAP Signatures of Differentially Expressed Genes for Small Molecules
Set type: small molecule perturbation
Association: gene-small molecule associations by differential expression of gene following small molecule perturbation
Measurement: gene expression by L1000 assay

Increased expression (119):
- 1060P11.3
- ABHD4 (abhydrolase domain containing 4, N-acyl phospholipase B)
- ACSL1 (acyl-CoA synthetase long chain family member 1)
- ADM (adrenomedullin)
- AKR1B10 (aldo-keto reductase family 1 member B10)
- AKR1C1 (aldo-keto reductase family 1 member C1)
- AKR1C2 (aldo-keto reductase family 1 member C2)
- AMDHD2 (amidohydrolase domain containing 2)
- ANKRD12 (ankyrin repeat domain 12)
- ARHGEF2 (Rho/Rac guanine nucleotide exchange factor 2)
- ASNS (asparagine synthetase (glutamine-hydrolyzing))
- ASPH (aspartate beta-hydroxylase)
- ATF3 (activating transcription factor 3)
- BAG3 (BAG cochaperone 3)
- BEX1 (brain expressed X-linked 1)
- BNIP3 (BCL2 interacting protein 3)
- C5AR1 (complement C5a receptor 1)
- CD163 (CD163 molecule)
- CD55 (CD55 molecule (Cromer blood group))
- CHMP1B (charged multivesicular body protein 1B)
- COL11A1 (collagen type XI alpha 1 chain)
- CTSA (cathepsin A)
- CTSD (cathepsin D)
- CTSL (cathepsin L)
- CXCR4 (C-X-C motif chemokine receptor 4)
- DDIT3 (DNA damage inducible transcript 3)
- DNAJB1 (DnaJ heat shock protein family (Hsp40) member B1)
- DNASE2 (deoxyribonuclease 2, lysosomal)
- DPP4 (dipeptidyl peptidase 4)
- DUSP1 (dual specificity phosphatase 1)
- ELL2 (elongation factor for RNA polymerase II 2)
- EPB41L3 (erythrocyte membrane protein band 4.1 like 3)
- EPHX1 (epoxide hydrolase 1)
- F13A1 (coagulation factor XIII A chain)
- FOSL1 (FOS like 1, AP-1 transcription factor subunit)
- FOXO4 (forkhead box O4)
- G6PD (glucose-6-phosphate dehydrogenase)
- GABARAPL1 (GABA type A receptor associated protein like 1)
- GADD45A (growth arrest and DNA damage inducible alpha)
- GATA3 (GATA binding protein 3)
- GCLC (glutamate-cysteine ligase catalytic subunit)
- GCLM (glutamate-cysteine ligase modifier subunit)
- GLRX (glutaredoxin)
- GNPDA1 (glucosamine-6-phosphate deaminase 1)
- GNS (glucosamine (N-acetyl)-6-sulfatase)
- GSTT1 (glutathione S-transferase theta 1)
- HERPUD1 (homocysteine inducible ER protein with ubiquitin like domain 1)
- HMOX1 (heme oxygenase 1)
- HSPA13 (heat shock protein family A (Hsp70) member 13)
- HSPA5 (heat shock protein family A (Hsp70) member 5)
- HSPA6 (heat shock protein family A (Hsp70) member 6)
- HSPB8 (heat shock protein family B (small) member 8)
- HSPH1 (heat shock protein family H (Hsp110) member 1)
- HTATIP2 (HIV-1 Tat interactive protein 2)
- ICAM1 (intercellular adhesion molecule 1)
- IDE (insulin degrading enzyme)
- IGKV1-5 (immunoglobulin kappa variable 1-5)
- IL6 (interleukin 6)
- KCNJ2 (potassium inwardly rectifying channel subfamily J member 2)
- KLHL24 (kelch like family member 24)
- LAMP2 (lysosome associated membrane protein 2)
- LGALS8 (galectin 8)
- LOX (lysyl oxidase)
- MAFF (MAF bZIP transcription factor F)
- MAP1LC3B (microtubule associated protein 1 light chain 3 beta)
- MCOLN1 (mucolipin TRP cation channel 1)
- ME1 (malic enzyme 1)
- MERTK (MER proto-oncogene, tyrosine kinase)
- MIR22HG (MIR22 host gene)
- MLLT11 (MLLT11 transcription factor 7 cofactor)
- MOSPD1 (motile sperm domain containing 1)
- MXI1 (MAX interactor 1, dimerization protein)
- MYO6 (myosin VI)
- NDRG1 (N-myc downstream regulated 1)
- NEAT1 (nuclear paraspeckle assembly transcript 1)
- NEU1 (neuraminidase 1)
- NFIL3 (nuclear factor, interleukin 3 regulated)
- NPC1 (NPC intracellular cholesterol transporter 1)
- NPL (N-acetylneuraminate pyruvate lyase)
- NQO1 (NAD(P)H quinone dehydrogenase 1)
- NUPR1 (nuclear protein 1, transcriptional regulator)
- P4HA2 (prolyl 4-hydroxylase subunit alpha 2)
- PDK4 (pyruvate dehydrogenase kinase 4)
- PHLDA1 (pleckstrin homology like domain family A member 1)
- PHYH (phytanoyl-CoA 2-hydroxylase)
- PIR (pirin)
- PLAAT3 (phospholipase A and acyltransferase 3)
- PLIN2 (perilipin 2)
- RAB29 (RAB29, member RAS oncogene family)
- RIOK3 (RIO kinase 3)
- RIT1 (Ras like without CAAX 1)
- RNASE1 (ribonuclease A family member 1, pancreatic)
- RNF114 (ring finger protein 114)
- RRAGD (Ras related GTP binding D)
- SAT1 (spermidine/spermine N1-acetyltransferase 1)
- SEC24A (SEC24 homolog A, COPII component)
- SERPINH1 (serpin family H member 1)
- SERPINI1 (serpin family I member 1)
- SLC17A5 (solute carrier family 17 member 5)
- SLC31A2 (solute carrier family 31 member 2)
- SLC3A2 (solute carrier family 3 member 2)
- SLC7A11 (solute carrier family 7 member 11)
- SMAP1 (small ArfGAP 1)
- SOWAHC (sosondowah ankyrin repeat domain family member C)
- SPP1 (secreted phosphoprotein 1)
- SQSTM1 (sequestosome 1)
- TBX3 (T-box transcription factor 3)
- TCEAL9 (transcription elongation factor A like 9)
- TENT5A (terminal nucleotidyltransferase 5A)
- TFE3 (transcription factor binding to IGHM enhancer 3)
- TIMP3 (TIMP metallopeptidase inhibitor 3)
- TPP1 (tripeptidyl peptidase 1)
- TUBB2A (tubulin beta 2A class IIa)
- UAP1L1 (UDP-N-acetylglucosamine pyrophosphorylase 1 like 1)
- UCHL1 (ubiquitin C-terminal hydrolase L1)
- VAT1 (vesicle amine transport 1)
- WDR45 (WD repeat domain 45)
- WIPI1 (WD repeat domain, phosphoinositide interacting 1)
- ZNF91 (zinc finger protein 91)

Decreased expression (95):
ACTA2, ARL4C, ASPM, ATAD2, AURKB, CAV1, CCK, CCNA2, CCND1, CCNF, CDK1, CDKN2A, CENPA, CENPF, CERK, CFH, COL3A1, COL4A1, COL4A2, DEPTOR, DLGAP5, DPYSL2, DSCC1, DTL, DUT,
ECT2, EFEMP1, ELF3, FABP5, FEN1, GABRP, GET1, GINS2, GPER1, GTSE1, HELLS, HLA-DQA1, HSPA8, ICMT, KIF11, KIF18B, KRT19, LIG1, LMNB1, LUM, MAD2L1, MCM2, MCM3, MCM4, MCM5,
MCM6, MKI67, MLPH, MUC16, MYBL1, NEK2, NR2F1, NR2F2, NUSAP1, OLFM1, PCLAF, PCNA, PLAT, PLK1, PODXL, POLE2, PRKDC, PSPH, RACGAP1, RBP1, RFC3, RFTN1, RRM2, SERPINE2, SORD,
SPON1, SRSF7, SSBP2, SULF1, TCF3, TCFL5, TIAM1, TIMELESS, TMPO, TOP2A, TPM1, TPX2, TRIB2, TRIP13, TUBB, TYMS, USP1, VCAN, VRK1, ZWINT

Gene set: BRD-A24396574_celastrol_HCC515_24_h_3.33_um
